# Integrin family loci gene, PMC6927286 (Table1)

Organism: Homo sapiens
Source: Enrichr library Table Mining of CRISPR Studies
Set type: hits from tables of published CRISPR screens

Genes (30):
- ITGAE (integrin subunit alpha E)
- ITGB5 (integrin subunit beta 5)
- ITGB7 (integrin subunit beta 7)
- ITGA3 (integrin subunit alpha 3)
- ITGA5 (integrin subunit alpha 5)
- ITGAM (integrin subunit alpha M)
- ITGA6 (integrin subunit alpha 6)
- ITGA8 (integrin subunit alpha 8)
- ITFG2 (integrin alpha FG-GAP repeat containing 2)
- ITGB8 (integrin subunit beta 8)
- ITGB4 (integrin subunit beta 4)
- ITGB2 (integrin subunit beta 2)
- ITGA1 (integrin subunit alpha 1)
- ITGAX (integrin subunit alpha X)
- ITGAV (integrin subunit alpha V)
- ITGA2 (integrin subunit alpha 2)
- ITGB3 (integrin subunit beta 3)
- ITGA9 (integrin subunit alpha 9)
- ITGBL1 (integrin subunit beta like 1)
- ITGA4 (integrin subunit alpha 4)
- ITGB1BP1 (integrin subunit beta 1 binding protein 1)
- ITGA7 (integrin subunit alpha 7)
- ITGAL (integrin subunit alpha L)
- ITGA10 (integrin subunit alpha 10)
- ITGA11 (integrin subunit alpha 11)
- ITGB6 (integrin subunit beta 6)
- ITGB1 (integrin subunit beta 1)
- ITGB1BP2 (integrin subunit beta 1 binding protein 2)
- ITGA2B (integrin subunit alpha 2b)
- ITGAD (integrin subunit alpha D)

Study: PMC6927286
